Organism: Homo sapiens
Source: Harmonizome dataset LINCS L1000 CMAP CRISPR Knockout Consensus Signatures
Set type: gene perturbation
Association: gene-gene associations by differential expression of gene A following perturbation of gene B
Measurement: gene expression by L1000 assay

Increased expression (250):
S100A8 LTF S100A9 TIMM22 CA2 CHI3L1 CSTA TPM4 LCN2 IPO13 PERP BAMBI KRT7 JMJD6 SNCA CITED2 CXCL8 CST7 CA12 RGS4 SERPINB2 PEG10 DUSP2 NVL S100A2
TFRC HTRA1 S100A7 PLAAT4 PITX3 DOK5 GJA1 FOLR1 SLC1A3 GADD45A CEACAM8 MRPS16 FST MNDA NQO1 H1-2 BIK HBD CXCL9 BBOX1 AMDHD2 CD69 IFRD2 CD59 BTF3P11
ZDHHC6 TNFRSF12A FOXG1 TFPI2 IGLL1 IDI1 HACD1 YME1L1 DNAJA1 EVI2A EMX2 FTH1 CAMP ANO10 CDK14 ALOX5AP LOX SLPI KRT17 CRISP3 MAFF SLC4A4 CXADR DDIT3 PLK2
VTCN1 EPHB6 KRT5 DEFB1 S100A12 TPST2 CYBB SOX9 PTPRK SLC38A1 PDP1 CEMIP MS4A3 LBH DEFA4 TRIP6 P3H2 ANXA3 TACSTD2 POSTN DNAJB9 YRDC COG7 MMP8 HSPA8
REEP5 IL2RG SLC14A1 FOS SGK1 KLK7 EYA2 SELENOT ABHD5 PLAUR PPP1R15A ASPH ELANE CD2 JUNB CLTB EHF SERPINB8 PTP4A1 GFAP GPR88 BTG3 CCN3 GABRP MUC5AC
AK5 MPC2 ENC1 CRYAB TSPO KRT19 NMD3 PTK2B PRTN3 MEIS2 BHLHE41 DSP EFEMP1 ZNF394 PSMB9 FPR1 PIK3CB PFKP POPDC3 BPI CTSD UBASH3A TRIB2 HSPA1A SLC12A8
PTPRO PGLYRP1 FABP7 CD177 KCNN4 DAB2 DCBLD2 ATF3 CORO2B RGS20 ATP5F1C CLDN8 BUD31 TRAPPC6A DIPK1A PEA15 ACTN1 TM4SF1 AK1 NSA2 LYN MOSPD1 MUC16 LHFPL2 CLEC5A
C21orf91 CCNB1IP1 KRT6A TTC3 TOX HDAC9 DUSP10 IFRD1 ETHE1 CD19 AKR1B1 NEU1 POLR2I KLF6 ADAM10 QRSL1 SMURF2 APOC1 COX7A2L PDCD10 NPY TRAM1 WT1 MAGOH HAS2
MRPL18 GALNT14 B4GALT1 ABCC4 SLC17A5 P4HA1 FOXD1 UBE2L6 SIX2 NPR3 UROD PDZK1IP1 TPD52L1 KRT16 CAPN3 IER5 RAB32 GALNT3 HINT1 KRT14 SKAP2 SUPV3L1 CYP46A1 AKAP9 CD9
MICA PDE4B SSR3 MMP9 USP25 SMAGP CLDN10 CRYM IVNS1ABP TNIK SH2D4A CHORDC1 CCK SIX3 SLC15A2 GTF2A2 SGCE SPRR3 ZNF281 TCL1A LAT2 PRR16 MT3 ATP6V1E1 PRODH

Decreased expression (250):
GAPDH, IGF1, COL14A1, USP7, NID1, RGS5, MGP, AQP1, CD93, VWF, NEFH, SPARCL1, DLK1, SIDT2, MYH11, FGFR1, FRZB, CXCL14, ISG15, ARHGEF40, JAM3, ANXA6, AGR2, SPARC, FBLN5,
TBX3, SERPINF1, CASP10, RAPGEF5, TCIM, OLFM1, ALDH1A2, ACKR3, MATN2, GOLGA8H, DACH1, DPYSL3, OGN, CDH5, PDGFRL, PLA2G2A, EEF1A2, GRK5, A2M, MX1, FILIP1L, PBX1, ADCY9, CFD, LGALS1,
IFI27, MTUS1, TIMP1, NLGN4X, C7, ITIH5, IGF2BP3, EPB41L3, ISLR, MFAP4, TNS1, CFH, PCSK5, NPY1R, FBLN2, COL15A1, AOC3, LSM5, TSPAN7, CHRDL1, OLFM4, ALDH1A1, HERC5, IFITM1, TMEM176B,
CD302, DDHD2, EIF5A, OAS3, IFIT1, TAGLN, ABCA8, OSR2, TFF3, CRISPLD2, FXYD6, CLU, CPT1A, CYP2B6, PTGIS, PRDX2, ACKR1, DCN, TNIP1, GRIA2, FABP1, DPT, ELK3, SRPX, LAMA2,
ADGRF5, CLEC3B, PLPP1, RET, KANK2, C1R, CD99, EDNRA, MX2, CST3, HOXC6, TJP2, PEG3, ADGRG2, MTMR11, HEPH, PDGFD, ADH1B, CDH1, CILP, TPPP3, TFF1, SEMA4C, SYNGR3, SNX1,
HOPX, STON1, NDNF, COL6A2, AP2A2, FGF13, PELI1, COL18A1, NCOR2, ASPN, RUFY3, BST2, XIC, GRB14, MT1E, TSPAN13, DIXDC1, SFRP1, CES1, CEACAM5, ABAT, CALCA, CAV1, THBS4, VPS28,
LAMA5, EFNA1, SORBS1, SEMA6A, NTRK2, ECPAS, PDZRN3, IFI6, STK10, TRIM14, DES, ADGRG6, BRCA1, ANKS1A, TSPYL5, MFHAS1, COL5A2, RAMP3, SLC24A3, SLC19A2, FBXO2, CYP26B1, CBR3, SOBP, NELL2,
ARHGAP29, NOVA1, ZBTB20, ADCY3, CD36, RNASE1, FKBP1B, RAI2, ESR1, SLC30A1, PTCH1, TUBB2B, MERTK, BAG3, SMC1A, FOXF1, SELENOP, MAF, GIMAP6, RAPSN, TMX4, MAGED2, XPNPEP1, REV3L, REV1,
NPTX2, PCSK1, CEP170, ADIRF, ZW10, LRRC17, LTBP4, CCL21, NR2F6, TFPI, MAGEA3, MYO5C, NUP85, MAST2, CADM1, CYP3A4, PLAT, MCAM, CHSY1, ZNF532, COL3A1, MEOX1, PDLIM2, HMGB3, PLN,
FBLN1, PAN2, FABP4, CLDN5, ENPEP, ZCCHC24, LAMC1, LTBP2, SCUBE2, MAGEA12, FANCI, SERPINB6, ROBO1, MSX1, PLD3, SERINC5, FZD10, SNX10, ITPR3, HNRNPA3, CFI, VEGFD, CDIPT, NDN, GYG2

Gene set: RGS7
regulator of G-protein signaling 7.  (NCBI Entrez Gene Database, 6000)
Link: https://ncbi.nlm.nih.gov/gene/6000
